Set: Anastrozole_NCI-H23
Species: Homo sapiens
Database: Harmonizome dataset Tahoe Therapeutics Tahoe 100M Perturbation Atlas
Description: Anastrozole perturbation in NCI-H23 cell line (Tahoe Therapeutics)
Set type: drug perturbation
Association: gene-drug perturbation associations by differential expression of gene following drug perturbation
Measurement: gene expression by RNA-seq

Increased expression (100):
- AKAP12 (A-kinase anchoring protein 12)
- HSP90AB1 (heat shock protein 90 alpha family class B member 1)
- GRAMD1B (GRAM domain containing 1B)
- ERRFI1 (ERBB receptor feedback inhibitor 1)
- MYH9 (myosin heavy chain 9)
- TPI1 (triosephosphate isomerase 1)
- YBX3 (Y-box binding protein 3)
- PABPC1 (poly(A) binding protein cytoplasmic 1)
- HNRNPA2B1 (heterogeneous nuclear ribonucleoprotein A2/B1)
- TPM3 (tropomyosin 3)
- TXNRD1 (thioredoxin reductase 1)
- HERC4 (HECT and RLD domain containing E3 ubiquitin protein ligase 4)
- ELL2 (elongation factor for RNA polymerase II 2)
- HSPA8 (heat shock protein family A (Hsp70) member 8)
- YWHAZ (tyrosine 3-monooxygenase/tryptophan 5-monooxygenase activation protein zeta)
- ITGB1 (integrin subunit beta 1)
- DNAJA1 (DnaJ heat shock protein family (Hsp40) member A1)
- PRKDC (protein kinase, DNA-activated, catalytic subunit)
- TFPI2 (tissue factor pathway inhibitor 2)
- KPNA4 (karyopherin subunit alpha 4)
- HIVEP2 (HIVEP zinc finger 2)
- KRT18 (keratin 18)
- ACTG1 (actin gamma 1)
- HSPD1 (heat shock protein family D (Hsp60) member 1)
- KTN1 (kinectin 1)
- HNRNPA1 (heterogeneous nuclear ribonucleoprotein A1)
- HNRNPU (heterogeneous nuclear ribonucleoprotein U)
- RPL3 (ribosomal protein L3)
- DST (dystonin)
- EEF2 (eukaryotic translation elongation factor 2)
- DSPP (dentin sialophosphoprotein)
- CALM2 (calmodulin 2)
- ITGA2 (integrin subunit alpha 2)
- SYNE2 (spectrin repeat containing nuclear envelope protein 2)
- DDX5 (DEAD-box helicase 5)
- MCL1 (MCL1 apoptosis regulator, BCL2 family member)
- CTTN (cortactin)
- NPM1 (nucleophosmin 1)
- DOCK5 (dedicator of cytokinesis 5)
- UBR4 (ubiquitin protein ligase E3 component n-recognin 4)
- SNRNP200 (small nuclear ribonucleoprotein U5 subunit 200)
- TLN1 (talin 1)
- AHNAK (AHNAK nucleoprotein)
- EIF2AK2 (eukaryotic translation initiation factor 2 alpha kinase 2)
- DNAJC5 (DnaJ heat shock protein family (Hsp40) member C5)
- EEF1A1 (eukaryotic translation elongation factor 1 alpha 1)
- SPTAN1 (spectrin alpha, non-erythrocytic 1)
- ATP11A (ATPase phospholipid transporting 11A)
- SEMA3C (semaphorin 3C)
- PLEC (plectin)
- BNIP3L (BCL2 interacting protein 3 like)
- STC1 (stanniocalcin 1)
- HNRNPH1 (heterogeneous nuclear ribonucleoprotein H1)
- WNK1 (WNK lysine deficient protein kinase 1)
- SPAG9 (sperm associated antigen 9)
- SET (SET nuclear proto-oncogene)
- DYNC1H1 (dynein cytoplasmic 1 heavy chain 1)
- TM4SF1 (transmembrane 4 L six family member 1)
- CPNE1 (copine 1)
- TPM2 (tropomyosin 2)
- SFPQ (splicing factor proline and glutamine rich)
- BRD2 (bromodomain containing 2)
- SPTBN1 (spectrin beta, non-erythrocytic 1)
- HOMER1 (homer scaffold protein 1)
- DDX39B (DExD-box helicase 39B)
- HSP90AA1 (heat shock protein 90 alpha family class A member 1)
- EIF4A1 (eukaryotic translation initiation factor 4A1)
- EIF4G2 (eukaryotic translation initiation factor 4 gamma 2)
- ENO1 (enolase 1)
- JMJD1C (jumonji domain containing 1C)
- PGK1 (phosphoglycerate kinase 1)
- ADAR (adenosine deaminase RNA specific)
- DCBLD2 (discoidin, CUB and LCCL domain containing 2)
- ATP13A3 (ATPase 13A3)
- PKM (pyruvate kinase M1/2)
- FKBP4 (FKBP prolyl isomerase 4)
- BIRC3 (baculoviral IAP repeat containing 3)
- STAT1 (signal transducer and activator of transcription 1)
- CLTC (clathrin heavy chain)
- LRPPRC (leucine rich pentatricopeptide repeat containing)
- MARCHF4 (membrane associated ring-CH-type finger 4)
- IL6ST (interleukin 6 cytokine family signal transducer)
- NIPBL (NIPBL cohesin loading factor)
- CEP250 (centrosomal protein 250)
- NUMA1 (nuclear mitotic apparatus protein 1)
- PPP1R15A (protein phosphatase 1 regulatory subunit 15A)
- ZSWIM6 (zinc finger SWIM-type containing 6)
- CAVIN1 (caveolae associated protein 1)
- PPME1 (protein phosphatase methylesterase 1)
- ANO6 (anoctamin 6)
- TRIO (trio Rho guanine nucleotide exchange factor)
- BZW1 (basic leucine zipper and W2 domains 1)
- MYO10 (myosin X)
- DDAH1 (dimethylarginine dimethylaminohydrolase 1)
- NR4A3 (nuclear receptor subfamily 4 group A member 3)
- IER2 (immediate early response 2)
- YWHAE (tyrosine 3-monooxygenase/tryptophan 5-monooxygenase activation protein epsilon)
- VCP (valosin containing protein)
- RPL4 (ribosomal protein L4)
- JUN (Jun proto-oncogene, AP-1 transcription factor subunit)

Decreased expression (100):
- GAPDH (glyceraldehyde-3-phosphate dehydrogenase)
- ZCCHC7 (zinc finger CCHC-type containing 7)
- RAD51B (RAD51 paralog B)
- ZBTB20 (zinc finger and BTB domain containing 20)
- IMMP2L (inner mitochondrial membrane peptidase subunit 2)
- TANC2 (tetratricopeptide repeat, ankyrin repeat and coiled-coil containing 2)
- EGR1 (early growth response 1)
- TAS2R14 (taste 2 receptor member 14)
- MTHFD1L (methylenetetrahydrofolate dehydrogenase (NADP+ dependent) 1 like)
- SHANK2 (SH3 and multiple ankyrin repeat domains 2)
- RPL35A (ribosomal protein L35a)
- ITPR2 (inositol 1,4,5-trisphosphate receptor type 2)
- PFN1 (profilin 1)
- KCNMA1 (potassium calcium-activated channel subfamily M alpha 1)
- EML4 (EMAP like 4)
- TMSB10 (thymosin beta 10)
- RSF1 (remodeling and spacing factor 1)
- HMGA2 (high mobility group AT-hook 2)
- RYR3 (ryanodine receptor 3)
- ATRX (ATRX chromatin remodeler)
- AFF3 (ALF transcription elongation factor 3)
- ATXN1 (ataxin 1)
- USP34 (ubiquitin specific peptidase 34)
- PRH1 (proline rich protein HaeIII subfamily 1)
- BCAS3 (BCAS3 microtubule associated cell migration factor)
- BBX (BBX high mobility group box domain containing)
- UBE2H (ubiquitin conjugating enzyme E2 H)
- TMEM165 (transmembrane protein 165)
- SUPT3H (SPT3 homolog, SAGA and STAGA complex component)
- BIRC6 (baculoviral IAP repeat containing 6)
- N4BP2L2 (NEDD4 binding protein 2 like 2)
- AEBP2 (AE binding protein 2)
- TNRC6B (trinucleotide repeat containing adaptor 6B)
- FMN1 (formin 1)
- HDAC8 (histone deacetylase 8)
- SBF2 (SET binding factor 2)
- TAPBP (TAP binding protein)
- CCNL1 (cyclin L1)
- RPL9 (ribosomal protein L9)
- HSPA5 (heat shock protein family A (Hsp70) member 5)
- RBPJ (recombination signal binding protein for immunoglobulin kappa J region)
- BABAM2 (BRISC and BRCA1 A complex member 2)
- HMGA1 (high mobility group AT-hook 1)
- UBE2E2 (ubiquitin conjugating enzyme E2 E2)
- NF1 (neurofibromin 1)
- DDX17 (DEAD-box helicase 17)
- RPL37 (ribosomal protein L37)
- MBD5 (methyl-CpG binding domain protein 5)
- POTEF (POTE ankyrin domain family member F)
- FTL (ferritin light chain)
- ANKRD12 (ankyrin repeat domain 12)
- ARID2 (AT-rich interaction domain 2)
- RPS21 (ribosomal protein S21)
- ATP5F1B (ATP synthase F1 subunit beta)
- PTPRN2 (protein tyrosine phosphatase receptor type N2)
- GOLGA4 (golgin A4)
- P4HB (prolyl 4-hydroxylase subunit beta)
- FAF1 (Fas associated factor 1)
- PPP2R5E (protein phosphatase 2 regulatory subunit B'epsilon)
- TBC1D5 (TBC1 domain family member 5)
- EHBP1 (EH domain binding protein 1)
- THOC2 (THO complex subunit 2)
- ZMYM2 (zinc finger MYM-type containing 2)
- RPS24 (ribosomal protein S24)
- SENP6 (SUMO specific peptidase 6)
- PPHLN1 (periphilin 1)
- MON2 (MON2 regulator of endosome-to-Golgi trafficking)
- PPIG (peptidylprolyl isomerase G)
- NCOA7 (nuclear receptor coactivator 7)
- RYK (receptor like tyrosine kinase)
- MKLN1 (muskelin 1)
- EGFR (epidermal growth factor receptor)
- CAMKMT (calmodulin-lysine N-methyltransferase)
- RPL26 (ribosomal protein L26)
- RPL11 (ribosomal protein L11)
- DCUN1D4 (defective in cullin neddylation 1 domain containing 4)
- PPDPF (pancreatic progenitor cell differentiation and proliferation factor)
- WSB1 (WD repeat and SOCS box containing 1)
- TRMT11 (tRNA methyltransferase 11)
- NTSR1 (neurotensin receptor 1)
- KDM4B (lysine demethylase 4B)
- HSP90B1 (heat shock protein 90 beta family member 1)
- TRPC4AP (transient receptor potential cation channel subfamily C member 4 associated protein)
- RPL37A (ribosomal protein L37a)
- CCDC91 (coiled-coil domain containing 91)
- ARB2A (ARB2 cotranscriptional regulator A)
- TAOK1 (TAO kinase 1)
- AP3B1 (adaptor related protein complex 3 subunit beta 1)
- DCAF10 (DDB1 and CUL4 associated factor 10)
- ANKRD28 (ankyrin repeat domain 28)
- ATXN2 (ataxin 2)
- PAN3 (poly(A) specific ribonuclease subunit PAN3)
- HM13 (histocompatibility minor 13)
- HP1BP3 (heterochromatin protein 1 binding protein 3)
- RSU1 (Ras suppressor protein 1)
- MCTP1 (multiple C2 and transmembrane domain containing 1)
- FCHSD2 (FCH and double SH3 domains 2)
- SCMH1 (Scm polycomb group protein homolog 1)
- ZNF292 (zinc finger protein 292)
- NR6A1 (nuclear receptor subfamily 6 group A member 1)
